Gene set: MW-MITF24
Species: Homo sapiens
Database: Enrichr library LINCS L1000 Chem Pert Consensus Sigs
Set type: genes differentially expressed after treatment with a drug or compound
Resource: https://maayanlab.cloud/sigcom-lincs/#/Download

Up-regulated or higher (246):
PKD2, DOCK10, USP22, SLC7A1, PTX3, GPSM2, BICD1, TSPO, MSX1, FERMT1, S100A9, LY75, CA12, KRT6B, VPS72, TLR4, RPL10, KRT6A, PFKM, CEP57, SPRR3, CRCT1, TGFBRAP1, PRKCA, FOSL1,
TAF1D, ACSM3, SPAG1, MAP7, ZFP36L2, PI3, JMJD6, HABP2, TM4SF20, VTCN1, S100A8, MREG, EFNA5, MRE11, SIRPA, ME3, HDAC7, TMX4, SNX13, ZNF22, DEPP1, RRP12, PSD3, PLTP, PRR15L,
MAVS, CHN1, GRINA, LIMCH1, GSAP, PCK1, TSPYL5, DOCK4, SLC3A1, LTBP3, TNFAIP3, TCEAL9, CRKL, RPS17, TRIM13, GSTP1, NR1H3, NOP2, UCHL1, ADAMTS1, GRB7, TSEN2, CLNS1A, PKP1, LDHB,
RHCG, CFTR, CPM, KIAA0040, ZBED4, SSBP2, GADD45A, ROCK2, CDH17, SLC39A4, GRWD1, HNRNPA1, NOTCH3, TCERG1, RIN2, VDR, ECM1, HOXC10, CR2, TDRD12, HDAC4, RAB25, COL6A1, HOXB7, TFPI2,
KRT14, PGGHG, ACTL6A, IL7, TOB1, SPRR1B, CCL2, PUM3, HSPA1A, MMP7, SOCS1, LGR5, IVL, HAL, SEC14L1, TNFRSF11B, PTPN3, SLC35F2, LTBP1, NPEPL1, MMP1, UGDH, DLX5, PIK3CA, HMOX1,
FEZ1, NAT10, C1RL, FASN, POLR1C, LRIG1, SPRY2, CTBP2, TRAF5, HDGF, ARID5B, ERCC1, NT5E, MKNK1, CCL19, C2CD5, DUSP4, LPAR1, FJX1, ACTN1, EREG, TPSAB1, LAMC1, AKAP9, NRIP1,
NPAS2, SLC20A1, IPO13, ADAMDEC1, BICC1, SMAGP, DKC1, HPS4, KCTD12, GNG11, PDGFRA, IRS2, RFNG, RGS20, HIC2, PARVB, ARMCX6, C1QTNF1, PLAGL2, RAB13, CIAO3, PMM2, ATP13A3, RAD51AP1, JAG1,
TSC22D1, AREG, MFN1, ADM, COX7A1, SERPINB2, SPRED2, CALM3, DNAJC2, LGALS3, SPINK2, TFEC, XPNPEP1, TRIM2, FRMD4B, COL6A2, PRPF3, VEGFA, MGLL, TPSB2, KEAP1, PFKFB3, KLK10, PRAME, SEMA5A,
PRSS3, PAM, MMD, VNN1, CLEC11A, SHB, PSMF1, ECT2, LUC7L3, CKMT2, AMMECR1, HMGA1, F12, SCGB2A1, ZNF395, ERAP1, GEM, ABCC4, GSPT2, CORO2B, FBXO28, RCN1, CCL17, TBL1XR1, EML3,
AKR1C3, SLC48A1, CHD1L, LTBP2, SMAD7, NSFL1C, IL7R, COMT, MPO, ABCC3, EMP1, MYB, FXYD5, BCL2A1, SLC75A1, DKK1, ACSL4, IGLL1, HDAC9, TSKU, PRR7

Down-regulated or lower (244):
ARL6IP1 RAD51C EGR2 ALB GUK1 IFI30 ARHGEF3 DHRS2 EIF5A MDFIC NHERF1 OXA1L RHOB RPS4Y1 DLK1 NUPR1 MT1E MAPT TRIM36 NQO2 UCP2 TOX3 NEFH SLC38A1 PCP4
REEP5 ZFPM2 TUBB2A NAP1L3 EMCN TENM3 NEBL PTTG1IP SPTSSA FABP5 ANOS1 SLC17A6 IGF1 NCAM1 CRK MAF PIEZO2 FZD1 SOX11 DCLK1 FRZB HIGD1A SPATS2L CALCRL ALCAM
NPTN RNASET2 GPC3 RARRES2 TGFBR2 TSPAN1 FOLR1 TENT5A CNN2 RRAGD PTPRC CALCA CTSH COL14A1 AGT TBC1D9 TNFSF10 ZNF652 PEBP1 IFITM3 TAGLN CADPS2 F2RL1 ITGA6 TF
NR2F1 IFI44L LY96 CNN1 ANXA6 SERPINA3 CD99 HERC5 ANXA5 VAMP8 IFRD2 HSPB8 PHACTR2 SORD MS4A6A ACTB CITED2 PODXL VPS35 DIXDC1 TFPI GM2A RTN2 MCOLN1 PAGE4
CRABP1 YIPF5 TGFBI PLPP1 SNX10 FKBP1B DNAJC1 CAP1 GAS1 FOXN3 CXCL10 SOWAHC EDNRB HPSE CDH2 GSTA1 CPE NDN ASCL1 TMEM14A SIX1 SCNN1A FUT8 ZNF91 IQGAP2
STOM MYCL ARHGAP44 FKBP5 NR1D2 AP3S1 NELL2 VASH1 GSTA4 ASS1 ELL2 MAGT1 G3BP2 ALDH2 SLC16A1 KIAA0513 SELENOP PIN1 RSAD2 PRDX2 CLU ACTC1 CDS1 CLIC1 INPP5F
KIF20A GATM PLK2 SYT1 RAP1GDS1 CCN2 PEG3 CD93 TMEM176B C1QB MAN2A1 IFITM2 LIPA SULT1A1 ITFG1 ENOPH1 GAMT NREP SIDT1 GPR37 ACAA2 EIF1AY ADGRG2 FGL2 LAMP5
CCK COPS4 ANXA3 SST MAP1LC3B ARPC5 TCEAL2 CHGB MATN2 RAP2A CCNG2 ITM2A RBP1 NR4A2 MTCH1 PGAM1 CLEC2B FCER1G LAP3 AOX1 SKAP2 RNF103 IFIT1 ABAT HLA-DQA1
PCK2 KDM5D HSD17B6 LPAR6 ENPP1 CALCB TYROBP SFRP4 STIMATE CRISPLD2 PTPRN2 OLFM1 DSE GPR137B SDC2 S100P ACADL CAP2 TMSB15A LMO3 PTTG1 POR COQ2 C1QA SNX7
CYP4B1 IFI27 OASL RHOBTB3 GATA6 PTN HMGCS2 SERPINB9 ACKR3 BBOX1 TMEM158 CORO1A PARM1 PLA2G2A ISG15 COTL1 SRD5A1 SARAF OGN
